Organism: Homo sapiens
Source: Enrichr library RNAseq Automatic GEO Signatures Human
Set type: genes differentially expressed between conditions of a GEO RNA-seq study

Up-regulated or higher (250):
ABLIM2 AC004129.7 ACAD10 ACADS ACSS2 ADGRG4 ADI1 AFDN AGFG2 AL078584.1 ALDH1B1 ALDH1L1 ANGPTL7 ANKRD13A ANKRD13C ANKRD35 ANO2 ANOS1 ANXA8 ANXA8L1 APBA1 ARHGAP32 ARHGEF26 ARHGEF3 ARHGEF37
ARRDC4 AS3MT ATP10D ATP7B AXIN2 BMP7 C10orf67 C11orf52 CA11 CADM4 CALB2 CAND2 CAPN6 CARMIL1 CCDC69 CDH8 CDK6 CDS1 CEP164P1 CES5AP1 CGN CH507-9B2.1 CHP1 CLCN5 CLDN15
CLIC5 CLSTN2 CMYA5 CNGB1 CNKSR2 COBL COL26A1 COL4A5 COLEC10 COLGALT2 CPA3 CPB1 CRISPLD1 CXADR CYFIP2 CYP17A1 CYP24A1 DAB2 DAGLB DLGAP2 EEF1A2 EEF1DP3 ENPP1 ENPP5 EPB41L4B
EPB41L5 EPHB6 ERICH5 ESYT3 ETV7 EVA1C EZR FAM110B FAM110C FAM3C FAXDC2 FBXO2 FGF9 FHL1 FILIP1L FLRT3 FLT3 FRY GABRA5 GABRB3 GAD1 GAPDHP74 GCNT4 GHR GPR37
GRB7 GREB1L GRIK5 GSDMA HBE1 HEPACAM HHAT HHIP HMGCS1 HNRNPA1P33 HOGA1 HOOK1 HSD3B1 HSPB8 IGFL2 IGFL3 IGSF3 IGSF9 IL1RAPL2 ILDR2 IRAG1 ITGA7 ITIH3 ITM2A KANK1
KAT2B KCNA4 KCNB1 KDM6A KDR KIF1B KLHL31 LAMB4 LATS2 LITAF LMOD1 LRP2 LRRC1 LRRC32 LRRN4CL MANSC1 MAOA MAP3K9 MATCAP2 MGAT4C MID1 MMP24 MOSPD2 MST1 MT1F
MT1G MT1H MT1M MT1X MTUS2 MYCN NEK5 NOX1 NPHS1 ORMDL3 OSBPL3 OTOG PALD1 PAMR1 PATJ PBLD PCMTD2 PDE5A PDZK1IP1 PHKB PHTF2 PIK3CD PPME1 PRPS1 PSMD3
PTPN13 PTPN4 PXYLP1 RAB11FIP1 RAB7B RAET1E RALGAPA2 RBFOX1 RBP7 RCAN2 REEP1 RETREG1 RGS5 RGS7BP RHOBTB1 RIMKLB RMND5A RPS6KA3 RSRP1 SALL2 SASH1 SBSPON SCD5 SEC14L1 SEL1L2
SEL1L3 SERTM1 SFTPD SHTN1 SIK2 SLAIN1 SLC16A4 SLC22A5 SLC27A2 SLC30A2 SLC46A1 SLC7A7 SMPD3 SMPDL3B SMTNL2 SOCS2 SORT1 SPANXB1 SPANXN1 SPNS2 SPTB ST6GALNAC3 STAP2 STK33 STOX2
STRBP SYNPO2L SYT16 TENM3 THBD TLN2 TM7SF2 TMEM151A TMEM170B TMEM97 TMEM98 TP53INP1 TPD52L1 TSPAN3 TSPAN7 TUBB4A TXNIP USP2 WNT2B WWC2 YPEL2 ZDHHC8BP ZFHX2 ZNF365 ZNF608

Down-regulated or lower (250):
ABCC3 ADAMTS6 ADM2 ALDH1L2 AMIGO2 ANGPT1 ANP32B ANTXR2 APOL3 APOL6 ARHGEF2 ARRDC3 ASIC1 ASNS ATF3 ATP6V0D2 AXL BASP1 BEND6 BEST1 BRI3 BTG1 CA12 CACNA1C CAVIN3
CBLB CBS CCDC71L CCL2 CCN3 CCRL2 CD44 CD63 CDCP1 CDH13 CDR2 CHIC2 CHRM2 CHSY3 CLIC1 CLIP2 CLMP CMTM7 COL6A2 CREB3L1 CSGALNACT2 CSTA CTSL CXCL1 CXCL2
CXCL3 CXCL6 CXCL8 DDIT4 DPP9 DUSP5 DUSP6 ECE1 EIF1 EMP1 ERFE ETS1 EXOSC6 EXT2 F2R F2RL1 FAIM2 FAM20C FAM231D FAP FBL FCRL3 FLYWCH1 FMNL3 FOSL1
FOXF1 FOXF2 FST FTH1 G6PD GALE GALNT12 GALNT3 GARS1 GBE1 GDF15 GFOD1 GLG1 GPC6 GPR84 GTPBP2 HK2 HLX HMGA1 HNMT HRH1 IGFBP7 IKBKE IL15RA IL33
IL6 IL7 INSYN2B IRAK3 IRF1 IRF8 IRX3 ITGA11 ITGB1 JAG1 JDP2 KCNG1 KCNK13 KCNQ5 KLF10 KLF7 KPNA3 LAMB3 LAMC2 LIF LMO2 LPAR1 LRRC8C LRRC8D LYSMD2
MAFF MAFG MAP1A MAPK13 MARCHF3 MLPH MMP2 MSC MTHFD2 MYC MYCT1 NAB1 NFATC2 NFKBIZ NIBAN2 NOL4L NPTX2 NRIP1 NRIP3 NRN1 NRP1 NRROS NT5E NTM NUDT4
OAF OSBPL6 PAG1 PAPPA2 PCK2 PDGFRA PHLDA1 PHLDA2 PLAU PLAUR PLBD2 PMAIP1 PPARG PPP1R15A PRDM8 PREX1 PSAT1 PTGER2 PTP4A2 PTPDC1 PTX3 RALA RASA3 RFLNA RFX8
RGS4 RP11-415I12.2 RP11-495P10.9 RP5-850E9.3 RRAD RRAGD RUSC2 SAMSN1 SCG2 SH2B3 SH3BP1 SHMT2 SIRPB1 SIRPD SKIL SLC1A5 SLC22A3 SLC24A3 SLC39A14 SLC7A1 SLC7A11 SLC7A5 SMG1P7 SMIM3 SNAI2
SNAPC1 SP100 SPOCD1 SPOCK1 SPRY4 SRGAP1 SRPX ST6GAL1 STC1 STC2 STEAP2 STK17B SUSD3 TAP2 TBL1X TBX20 TCEA1 TFAP4 TFEC TGFB1I1 TGFBR2 TIMP1 TIMP4 TMCC3 TMEM158
TMEM200A TMEM51 TMOD2 TNC TNFAIP6 TNFRSF1B TNFRSF6B TNFSF8 TRIB2 TRPV2 TSHZ2 TSHZ3 TSLP TWIST1 TXN UBALD2 UGCG UPP1 VCAN VEGFA VIM YARS1 ZC3H12A ZEB2 ZMIZ1

Gene list: Ascitic Fluid-Isolated Mesothelial Serous GSE120303 1
Study: GSE120303
